# ZNG1A

Organism: Homo sapiens
Source: CM4AI KOLF21J CRISPRi Gene Perturbation Atlas, Harmonizome

Up-regulated genes (246):
ABCG4, ACAT1, ACKR1, ACP7, ACSL5, ACVRL1, ADAM29, ADAMTSL2, ADCY4, ADGRD1, ADGRG3, ADRB2, AGAP3, AKR1D1, ALAS2, AMIGO1, AMIGO3, ANGPT4, ANKRD22, ANKRD24, ANKRD53, APBB1IP, APLF, ARL13A, ART4,
ASCL3, ASPA, ATOH7, BFSP2, BNC2, BSND, C11orf16, C15orf62, C1QTNF3, C3orf49, CA13, CACNG2, CCDC74B, CCNP, CCR6, CDH2, CDH26, CDHR4, CEBPE, CEBPZ, CFAP107, CFAP119, CFAP157, CHRND, CIMAP1D,
CLUL1, COL19A1, COPE, COPG1, CTLA4, DAND5, DAP3, DDX43, DENND6A, DMBX1, DNAJB13, DOK5, DRICH1, ECHS1, EGLN3, EIF2B5, EMX2, EPHA5, EPX, ESYT2, EXOC3L4, FAM167A, FAM178B, FAM187B, FAM228A,
FAM3B, FGF7, FOLR1, FOXA1, FOXI2, FSTL4, FXYD3, GABRR2, GAPVD1, GARIN6, GFI1B, GK3, GNAT3, GNG5B, GP1BA, GPR20, GPR83, GRK5, GSDMA, GULP1, HAO2, HERC3, HGF, HLA-DQB2, HLF,
HMMR, HOXD12, HSPB2, IGSF6, IL18R1, IL1R1, IMPG1, ITPKB, KCNE1, KCNJ10, KCNJ9, KCNMB2, KIF9, KL, KLHL41, KRABD4, KYNU, LAPTM5, LILRA6, LLGL1, LOC124902436, LPA, LPO, LRRC31, LRRC46,
LRRC56, LRRIQ3, LTB, LY6K, LYG2, MAGEA4, MAP10, MIA, MLANA, MMAA, MMP20, MPG, MRC1, MS4A14, MS4A6E, MST1, MTMR11, MYBPC1, MYH15, MYL3, MYO1A, NAT16, NAT2, NDRG1, NDUFA10,
NDUFB9, NFILZ, NFRKB, NOD2, NOX1, NPAP1, OCSTAMP, OR10A4, OR2AT4, OR5A2, OVOL3, OXCT2, P2RX1, PARVG, PCDH17, PCDHA3, PEAR1, PHGR1, PHYHIPL, PIR, PIWIL1, PNLIPRP3, PPP1R3G, PRG2, PROC,
PRPF38A, PRR4, PSAPL1, PSORS1C1, PTGS1, QRFP, RAB33A, RAF1, REG4, RGN, RGS8, RHOH, RHOXF2, RNF141, RXRG, S100G, SDC3, SEL1L, SERPINA10, SERPINA5, SERPINB4, SIM2, SLC22A24, SLC22A6, SLC25A34,
SLC28A1, SLC38A10, SLC67A2, SLC9A3, SLFNL1, SMCO3, SNRNP25, SPDYE6, SPI1, SPINK1, SPRR2A, SPX, SRGN, ST6GALNAC1, SYNGR4, TACR2, TAF4, TCAF2, TEKT2, TLE6, TLE7, TLR6, TLR8, TMC3, TMC7,
TMIGD2, TMPRSS11E, TNFSF14, TNIP3, TRIM74, TSPAN19, TUBA3E, UBA6, UBQLNL, USH1G, VWA5B2, VWA7, VWF, WNT4, WRAP53, ZC3H6, ZNF18, ZNF556, ZNF575, ZNF696, ZNF705D
